# CB-83-SC82_0.1uM

Organism: Homo sapiens
Source: Harmonizome dataset NIBR DRUG-seq U2OS MoA Box Gene Expression Profiles
Set type: drug perturbation
Association: gene-drug perturbation associations by differential expression of gene following drug perturbation
Measurement: gene expression by RNA-seq

Dose=0.1uM (Novartis)

Increased expression (4):
- UBC (ubiquitin C)
- TMEM258 (transmembrane protein 258)
- FAU (FAU ubiquitin like and ribosomal protein S30 fusion)
- TZMP1 (transition zone microprotein 1)

Decreased expression (1):
COG4
